# Genes Down-Regulated In HD Vs Control iPSCs Before Differentiation GSE109534

Organism: Homo sapiens
Source: Enrichr library HDSigDB Human 2021
Set type: gene signatures collected for Huntington's disease research
Resource: https://www.hdinhd.org/

Genes (77):
SFPQ, DDB2, DNAJA1, EDA2R, TMEM97, SPATA18, ZNF735, BAX, EIF5A, GTF3C6, ZNF722, PHLDA3, GDF15, TMA7B, NKX1-2, ABCG2, MAT2A, ZNF679, ALKAL2, ZNF486, TNFRSF10A, RTL8B, SESN1, PDCD5, FABP5P3,
CDKN1A, UHRF1, TFPI2, TNFRSF10C, PDZD4, BTBD6, PLK2, SOCS2, PTP4A1, LHFPL6, MRPL1, FABP5, FOXJ1, EIF5AL1, ZNF506, PAG1, RPL36A, TP53, SDC1, TNFRSF10D, FGF19, HNRNPDL, HMGN3, DSEL, INPP5D,
PDGFRA, RRM2, RTL8A, PPM1D, VWCE, KITLG, TIGAR, PXMP2, SUSD5, NMU, TNFRSF10B, PYURF, FOSL1, KRT10, GDF3, RPS27L, TRPC4, SLC35F6, TMA7, TRIAP1, PGPEP1, RTL8C, NXT1, PIN4, CENPN,
SOCS3, NCOA5

Study: GSE109534
